Organism: Homo sapiens
Source: Harmonizome dataset Tahoe Therapeutics Tahoe 100M Perturbation Atlas
Set type: drug perturbation
Association: gene-drug perturbation associations by differential expression of gene following drug perturbation
Measurement: gene expression by RNA-seq

Increased expression (100):
- LAMB3 (laminin subunit beta 3)
- HSP90B1 (heat shock protein 90 beta family member 1)
- SAMD4A (sterile alpha motif domain containing 4A)
- SEMA3C (semaphorin 3C)
- ZC3HAV1 (zinc finger CCCH-type containing, antiviral 1)
- HSPA5 (heat shock protein family A (Hsp70) member 5)
- PTPRM (protein tyrosine phosphatase receptor type M)
- MT2A (metallothionein 2A)
- SPAG9 (sperm associated antigen 9)
- MMAB (metabolism of cobalamin associated B)
- IFIH1 (interferon induced with helicase C domain 1)
- REV3L (REV3 like, DNA directed polymerase zeta catalytic subunit)
- BACE2 (beta-secretase 2)
- FAM13A (family with sequence similarity 13 member A)
- UBR5 (ubiquitin protein ligase E3 component n-recognin 5)
- GLS2 (glutaminase 2)
- NR3C1 (nuclear receptor subfamily 3 group C member 1)
- PABPC1 (poly(A) binding protein cytoplasmic 1)
- HELZ (helicase with zinc finger)
- FUS (FUS DNA/RNA binding protein)
- RAB1A (RAB1A, member RAS oncogene family)
- SRPK2 (SRSF protein kinase 2)
- IFIT1 (interferon induced protein with tetratricopeptide repeats 1)
- STAG2 (STAG2 cohesin complex component)
- HILPDA (hypoxia inducible lipid droplet associated)
- UBE3C (ubiquitin protein ligase E3C)
- UBN2 (ubinuclein 2)
- IGF2BP3 (insulin like growth factor 2 mRNA binding protein 3)
- SPTBN1 (spectrin beta, non-erythrocytic 1)
- SMYD3 (SET and MYND domain containing 3)
- SMAD3 (SMAD family member 3)
- RYBP (RING1 and YY1 binding protein)
- ZSWIM6 (zinc finger SWIM-type containing 6)
- ATP2C2 (ATPase secretory pathway Ca2+ transporting 2)
- ATP13A3 (ATPase 13A3)
- MED13 (mediator complex subunit 13)
- BHLHE40 (basic helix-loop-helix family member e40)
- SF3B1 (splicing factor 3b subunit 1)
- KDM2A (lysine demethylase 2A)
- NKTR (natural killer cell triggering receptor)
- HDLBP (high density lipoprotein binding protein)
- HERC4 (HECT and RLD domain containing E3 ubiquitin protein ligase 4)
- SEC24A (SEC24 homolog A, COPII component)
- EIF2S3 (eukaryotic translation initiation factor 2 subunit gamma)
- RNF24 (ring finger protein 24)
- ADAM10 (ADAM metallopeptidase domain 10)
- RSAD2 (radical S-adenosyl methionine domain containing 2)
- AFF1 (ALF transcription elongation factor 1)
- RAB22A (RAB22A, member RAS oncogene family)
- SLC20A2 (solute carrier family 20 member 2)
- COLEC11 (collectin subfamily member 11)
- CERT1 (ceramide transporter 1)
- TSC22D2 (TSC22 domain family member 2)
- DOCK5 (dedicator of cytokinesis 5)
- IMMP2L (inner mitochondrial membrane peptidase subunit 2)
- RPS3 (ribosomal protein S3)
- TSC22D1 (TSC22 domain family member 1)
- SREK1 (splicing regulatory glutamic acid and lysine rich protein 1)
- TMEM165 (transmembrane protein 165)
- RAPGEF6 (Rap guanine nucleotide exchange factor 6)
- MGAT5 (alpha-1,6-mannosylglycoprotein 6-beta-N-acetylglucosaminyltransferase)
- OGA (O-GlcNAcase)
- PAFAH1B1 (platelet activating factor acetylhydrolase 1b regulatory subunit 1)
- PPP1R15A (protein phosphatase 1 regulatory subunit 15A)
- ANO6 (anoctamin 6)
- ARFGEF3 (ARFGEF family member 3)
- TUFT1 (tuftelin 1)
- MAP4K4 (mitogen-activated protein kinase kinase kinase kinase 4)
- CALU (calumenin)
- MAGI2 (membrane associated guanylate kinase, WW and PDZ domain containing 2)
- FRYL (FRY like transcription coactivator)
- XPO1 (exportin 1)
- SDC4 (syndecan 4)
- ZC3H13 (zinc finger CCCH-type containing 13)
- ZHX2 (zinc fingers and homeoboxes 2)
- ITPR1 (inositol 1,4,5-trisphosphate receptor type 1)
- B2M (beta-2-microglobulin)
- LAMC2 (laminin subunit gamma 2)
- ENO1 (enolase 1)
- CANX (calnexin)
- GOLGA4 (golgin A4)
- FOXO3 (forkhead box O3)
- FNDC3A (fibronectin type III domain containing 3A)
- UBE2B (ubiquitin conjugating enzyme E2 B)
- SLC7A11 (solute carrier family 7 member 11)
- ATP11B (ATPase phospholipid transporting 11B (putative))
- AKAP9 (A-kinase anchoring protein 9)
- ITGB1 (integrin subunit beta 1)
- PFKFB4 (6-phosphofructo-2-kinase/fructose-2,6-biphosphatase 4)
- SIPA1L3 (signal induced proliferation associated 1 like 3)
- LMAN1 (lectin, mannose binding 1)
- HIF1A (hypoxia inducible factor 1 subunit alpha)
- MNAT1 (MNAT1 component of CDK activating kinase)
- PTK2 (protein tyrosine kinase 2)
- DYNC1H1 (dynein cytoplasmic 1 heavy chain 1)
- TTC3 (tetratricopeptide repeat domain 3)
- FNDC3B (fibronectin type III domain containing 3B)
- LRPPRC (leucine rich pentatricopeptide repeat containing)
- RUNX1 (RUNX family transcription factor 1)
- STAT1 (signal transducer and activator of transcription 1)

Decreased expression (100):
- PDE4D (phosphodiesterase 4D)
- HSP90AA1 (heat shock protein 90 alpha family class A member 1)
- EXT1 (exostosin glycosyltransferase 1)
- ZMYND8 (zinc finger MYND-type containing 8)
- CD55 (CD55 molecule (Cromer blood group))
- PITPNC1 (phosphatidylinositol transfer protein cytoplasmic 1)
- THBS1 (thrombospondin 1)
- EFNA5 (ephrin A5)
- MAML2 (mastermind like transcriptional coactivator 2)
- RABGEF1 (RAB guanine nucleotide exchange factor 1)
- KMT2C (lysine methyltransferase 2C)
- NT5C2 (5'-nucleotidase, cytosolic II)
- CEACAM5 (CEA cell adhesion molecule 5)
- MYOF (myoferlin)
- LRMDA (leucine rich melanocyte differentiation associated)
- S100A9 (S100 calcium binding protein A9)
- RAI14 (retinoic acid induced 14)
- SMG7 (SMG7 nonsense mediated mRNA decay factor)
- ABHD17C (abhydrolase domain containing 17C, depalmitoylase)
- SIK3 (SIK family kinase 3)
- GPCPD1 (glycerophosphocholine phosphodiesterase 1)
- S100A8 (S100 calcium binding protein A8)
- UGCG (UDP-glucose ceramide glucosyltransferase)
- ARHGEF12 (Rho guanine nucleotide exchange factor 12)
- RIOK3 (RIO kinase 3)
- DDX5 (DEAD-box helicase 5)
- SLC38A2 (solute carrier family 38 member 2)
- ZBTB20 (zinc finger and BTB domain containing 20)
- QKI (QKI, KH domain containing RNA binding)
- SEC31A (SEC31 homolog A, COPII component)
- H3-3B (H3.3 histone B)
- TSHZ2 (teashirt zinc finger homeobox 2)
- DST (dystonin)
- EZR (ezrin)
- JMJD1C (jumonji domain containing 1C)
- CLIP1 (CAP-Gly domain containing linker protein 1)
- AGO2 (argonaute RISC catalytic component 2)
- KIF13B (kinesin family member 13B)
- CDH11 (cadherin 11)
- ASPH (aspartate beta-hydroxylase)
- VPS13C (vacuolar protein sorting 13 homolog C)
- ADNP (activity dependent neuroprotector homeobox)
- RAB11FIP1 (RAB11 family interacting protein 1)
- GPC6 (glypican 6)
- SMURF1 (SMAD specific E3 ubiquitin protein ligase 1)
- EGR1 (early growth response 1)
- PDE4B (phosphodiesterase 4B)
- PRKCSH (PRKCSH beta subunit of glucosidase II)
- GCLC (glutamate-cysteine ligase catalytic subunit)
- GOLGB1 (golgin B1)
- TBL1X (transducin beta like 1 X-linked)
- SIPA1L1 (signal induced proliferation associated 1 like 1)
- NKD1 (NKD inhibitor of Wnt signaling pathway 1)
- FTL (ferritin light chain)
- NCOA3 (nuclear receptor coactivator 3)
- CAPN2 (calpain 2)
- CYP1B1 (cytochrome P450 family 1 subfamily B member 1)
- TXNRD1 (thioredoxin reductase 1)
- KCNK1 (potassium two pore domain channel subfamily K member 1)
- RBM47 (RNA binding motif protein 47)
- ATOSA (atos homolog A)
- PDIA3 (protein disulfide isomerase family A member 3)
- PSD3 (pleckstrin and Sec7 domain containing 3)
- TLK1 (tousled like kinase 1)
- PPP4R1 (protein phosphatase 4 regulatory subunit 1)
- RC3H1 (ring finger and CCCH-type domains 1)
- CADM2 (cell adhesion molecule 2)
- BPTF (bromodomain PHD finger transcription factor)
- TNPO1 (transportin 1)
- PLEKHA5 (pleckstrin homology domain containing A5)
- KLF5 (KLF transcription factor 5)
- HMGA2 (high mobility group AT-hook 2)
- CDC27 (cell division cycle 27)
- ATXN2 (ataxin 2)
- NPC1 (NPC intracellular cholesterol transporter 1)
- AHNAK (AHNAK nucleoprotein)
- PTGS2 (prostaglandin-endoperoxide synthase 2)
- STRN3 (striatin 3)
- ANKLE2 (ankyrin repeat and LEM domain containing 2)
- ANKRD12 (ankyrin repeat domain 12)
- PHLDB2 (pleckstrin homology like domain family B member 2)
- SOX4 (SRY-box transcription factor 4)
- CMIP (c-Maf inducing protein)
- GRB10 (growth factor receptor bound protein 10)
- DIDO1 (death inducer-obliterator 1)
- ABCA1 (ATP binding cassette subfamily A member 1)
- ADAM9 (ADAM metallopeptidase domain 9)
- ETV6 (ETS variant transcription factor 6)
- KDM1A (lysine demethylase 1A)
- TUSC3 (tumor suppressor candidate 3)
- NEK7 (NIMA related kinase 7)
- FLNB (filamin B)
- SNX14 (sorting nexin 14)
- ANXA2 (annexin A2)
- UBE2E1 (ubiquitin conjugating enzyme E2 E1)
- SLC7A2 (solute carrier family 7 member 2)
- CCSER2 (coiled-coil serine rich protein 2)
- RNF213 (ring finger protein 213)
- MUC16 (mucin 16, cell surface associated)
- CPEB4 (cytoplasmic polyadenylation element binding protein 4)

Set: Ritonavir_NCI-H2122
Ritonavir perturbation in NCI-H2122 cell line (Tahoe Therapeutics)
